Organism: Homo sapiens
Source: Harmonizome dataset LINCS L1000 CMAP CRISPR Knockout Consensus Signatures
Set type: gene perturbation
Association: gene-gene associations by differential expression of gene A following perturbation of gene B
Measurement: gene expression by L1000 assay

Increased expression (250):
IFI44L IFIT1 CFB TM4SF1 ISG15 IFI44 OAS1 RSAD2 IFI27 IFIT3 PCNA CPB1 MX1 GPRC5A LUM THBS1 ASS1 CYP4B1 ADIRF ARHGEF3 OAS2 DNAJC12 FXYD3 TXNDC9 MX2
AKR1C2 TNFSF10 TOX3 ISG20 IFITM1 CXCL8 SERPINA5 OASL ATF3 OAS3 DCN MXRA5 COL11A1 LYPD1 THBS2 NR4A2 IFIT2 CHGB CLEC2B CLU PMAIP1 IFIH1 CEACAM6 JAG1 C3
SLPI SNAI2 EGR2 S100A2 AKR1C1 SFRP4 LGALS3BP GATA6 EMP1 PLAT MMP10 DDIT3 HERC5 CYP1B1 SV2C RTP4 TNFRSF21 ASPN CDKN1A WLS TSPAN8 CHMP5 PPP1R15A GUSBP3 LPAR6
NEDD9 RNASE1 CREM USP18 TRIB3 MGP CCN3 TAC1 MAF DACH1 CLIC5 PLK2 GADD45A NEU1 TMEM230 CFI TENT5A SNAP25 CLEC3B LEF1 EGFL6 CEMIP LY96 AHR XAF1
MSMB TSPAN1 PARP12 ADH1B EXT1 IFI35 ZKSCAN1 SEMA3C TWIST1 DOCK4 TCEAL9 TRIM22 ST6GALNAC5 SCARB2 ZIC1 PPIC CD9 RIGI SCNN1A KRT17 MMP1 BIK PHLDA1 H2BC5 CRABP2
DUSP10 COL4A5 GULP1 AQP3 PIGG DIPK1A PIEZO2 GTF2B MFAP5 OSBPL10 IFI6 ROBO1 DHRS2 TGM2 PCSK1 RIN2 FLRT3 IL13RA2 IFIT5 HERC6 CFAP20 CYP1A1 SAMD9 SYBU PTPRN2
SPINK1 CXCL11 CXCL13 KRT19 AKAP12 FOSL2 MMP11 SEPTIN10 PTGIS CXADR CXCL10 FBLN1 FEZ1 MSR1 MIR22HG ATP6V1C1 ETS1 DNAJB9 N4BP1 UBE2L6 BTG3 CD52 TMEM59 DKK1 ALOX5AP
MECOM ABCG1 MLLT11 HPSE LRRC17 VGLL4 ACTA2 TBX3 GASK1B COX6A1 SIX1 LAMC2 PSMA6 FN1 PDGFRL IL6 EVI2A SIK1 IER5 RAB9A RGCC MEIS1 PELO ZNF165 SH3BP4
KCNS3 KIAA0040 HOPX PGC DUSP5 HNMT GPNMB SELENOP NGFR CHIC2 CDH6 SST NR0B1 TSLIG2 HSD17B6 SPATS2L H2BC21 ZBED2 OSER1 A2M IRF9 CLDN1 OLR1 HLA-F CDH11
MAGI2 SERPINA3 RNF44 COX7A2 PSMD10 AGTR1 CRIP1 HSPE1 UPK1B LPAR1 TRIB2 CGRRF1 FGF13 ABLIM1 MVP TNFSF4 CHN2 KRT18 L1CAM DRC9 EPB41L3 OLFML2A COL16A1 S100A11 OPTN

Decreased expression (250):
CA2, PUF60, IMPA2, PLK1, CA12, CXCL9, IFRD2, SNCA, XPNPEP1, ALDH2, LTF, YTHDF1, ZBTB18, LIG1, SLC3A1, S100A12, CHI3L1, EEF1A2, H1-0, BOP1, CDC20, GRB14, LMNB2, LY75, LYZ,
CSF2RB, RPS4Y1, UBE2S, DLGAP5, E2F2, NUSAP1, MMP9, CST1, LMNB1, POLE2, MYBL2, FLOT2, CPSF1, DCXR, KIF11, ANP32E, GPAA1, ICMT, GAL, TCN1, HSD11B1, PROM1, TFF1, GTSE1, SFRP1,
CHST2, CXCL12, FERMT2, TRIM28, IGFBP4, LGALS2, ATP11B, POLD1, RPS5, HMG20B, EIF4B, RNASE2, ADD3, PRKCA, CLEC11A, SUB1, GLB1L2, PPBP, CLC, TMPO, TNC, DERA, TAL1, CD81, MKI67,
HNRNPA3, CYBA, ALCAM, PPDPF, RNH1, NCAPG2, MELK, SLC37A4, PITX1, MGAM, P2RY14, SNRNP70, HBD, MS4A3, VPS51, ASF1B, GAMT, CDT1, FCN1, HSDL2, CAMP, CTSZ, SPINT2, VNN1, ACTN1,
SLC4A1, ANPEP, RAB40B, PCCA, DHDDS, MAOB, FOXM1, FABP7, SCGB1D2, MMP12, CCL19, ASRGL1, PCNT, USP13, MCM5, PRG2, EIF3B, CALML3, ESD, PRC1, SSX2IP, ST3GAL6, ATP5F1D, ARG1, ALAS2,
BCLAF1, GRAMD1C, BCR, PTP4A2, PLEK, SMTN, DHFR, MAP3K5, PMPCA, H2AZ2, PPP1R1A, PRPF4, KRT1, IGSF3, DSG3, PKP1, AHSP, RAD23B, FBP1, CD40, HAS2, H2AX, PAFAH1B3, CCKBR, RCAN1,
SPCS3, SELENOW, NKG7, NRGN, NUCKS1, RPIA, USP48, RBM38, SLC4A4, TOR3A, ASPM, CDCA4, CYC1, TOP2A, ACO1, CCNA2, TNIK, SYNM, PF4, LTBP2, HLA-DOB, HDAC6, BIRC5, YWHAE, SLC7A1,
NEK2, PLBD1, KIF22, MACROD1, PDZD8, SACS, NPR3, CRISPLD2, FASN, SCRIB, CALML5, POLD2, HDGF, MPHOSPH9, PFKL, NME4, H1-10, SERPINB4, HDHD5, SMC2, CBX6, SPAG5, SRM, LEFTY1, HNRNPD,
ADCY3, TK1, P4HB, CEP55, PAK1, SLC7A5, FCER1A, ABCE1, BUB3, GZMK, HPRT1, SAE1, DMTN, SLC6A8, TCEA1, CIAO3, KHK, R3HDM4, TARDBP, RNASEH2B, SCGB2A2, RFC3, HELLS, HNRNPH3, UBA5,
YKT6, OXCT1, MRPL12, ATP6V1A, DEPTOR, USP12P1, AP2S1, SLC17A3, TROAP, KIFC1, MLEC, FBL, RAPGEF2, SRSF6, TIMM9, GLG1, CRISP3, PRPF31, PPP1R2, KIF18B, PKMYT1, PRKCSH, BTBD2, INSR, SLC2A4RG

Set: GSK3A
glycogen synthase kinase 3 alpha. This gene encodes a multifunctional Ser/Thr protein kinase that is implicated in the control of several regulatory proteins including glycogen synthase, and transcription factors, such as JUN. It also plays a role in the WNT and PI3K signaling pathways, as well as regulates the production of beta-amyloid peptides associated with Alzheimer's disease. [provided by RefSeq, Oct 2011] (NCBI Entrez Gene Database, 2931)
Link: https://ncbi.nlm.nih.gov/gene/2931
